Gene set: HIF-1alpha and HIF-2alpha depletion GDS2760 mcf7:120
Species: Homo sapiens
Database: Enrichr library MCF7 Perturbations from GEO
Study: GDS2760
Set type: genes differentially expressed in MCF7 cells after a perturbation
Resource: http://www.ncbi.nlm.nih.gov/geo/

Up-regulated or higher (310):
AARS1, ACTB, ACTG1, AHSA1, AIMP2, AKR1C1, AKR1C2, ANAPC13, ANP32B, AQP3, ARPC1A, ARPC1B, ATF4, ATG3, ATIC, ATP1B3, ATP5F1A, ATP5F1B, ATP5F1C, ATP5MC3, ATP5MG, ATP5PB, ATP6V0B, ATP6V0D1, ATP6V1E1,
ATP6V1F, BCAS2, BCAS3, BEX3, BOD1, BOLA2, BZW2, C1QBP, C2orf69, CA2, CACYBP, CAP1, CCNG1, CCT2, CCT3, CCT4, CCT5, CCT6A, CCT7, CD63, CDC123, CDC25B, CDC42SE1, CDCA4, CDK2AP1,
CDK4, CEBPB, CERS2, CFL1, CHCHD10, CHCHD2, CHCHD3, CKS2, CLTA, CMC2, COPRS, COPS3, COX6B1, COX7A2L, CS, CTSL, CTTN, CYC1, CYCS, DAP3, DCPH1, DCTPP1, DCXR, DDX21, DDX39A,
DDX5, DIABLO, DNAJA1, EEF1A1, EEF1G, EIF3CL, EIF3E, EIF3H, EIF3I, EIF3K, EIF5A, ELOB, EMC8, EPR1, ERH, ERP29, FAU, FDFT1, FDX1, FTL, G6PD, GARS1, GCH1, GCSHP5, GGCT,
GIPC1, GLO1, GLRX2, GLRX5, GNPDA1, GOLPH3, GOT1, GPHRA, GTF3C6, GTPBP4, GYG1, H2AZ1, H2BC12, HMGN2, HNRNPAB, HSD17B10, HSP90AB1, HSPA4, HSPA5, HSPA8, HSPD1, HSPE1, HSPH1, HYOU1, IARS1,
ID1, IFRD2, ILF2, IMP4, IRAK1, IRF2BPL, ISOC1, KARS1, KPNA2, KRT18, KRT80, LAPTM4B, LBR, LOC100505497, LOC100505937, LTAP1, MAPRE1, MARS1, MCM3, MCM7, MRPL14, MRPL15, MRPL3, MRPL36, MRPS23,
MT-ND3, MTHFD1, MTHFD2, NAA50, NARS1, NCOA4, NDUFAB1, NDUFB9, NDUFS3, NELFCD, NGRN, NHERF1, NHP2, NME1, NME1-NME2, NOB1, NOL11, NOMO2, NPM1, NQO1, NTAQ1, OAZ1, PA2G4, PARK7, PARP1,
PFDN2, PHB2, PLOD3, PNP, PNPT1, POLR2G, POLR2K, PPA1, PPIA, PPM1G, PPP1CC, PPP2CB, PRC1, PRDX1, PRMT1, PRR13, PSMA4, PSMA6, PSMA7, PSMB1, PSMB3, PSMB4, PSMB5, PSMB6, PSMC1,
PSMC5, PSMD6, PSMD8, PSME2, PSMG1, PSMG2, PTRH2, PUF60, RAB5IF, RAP1B, RCC2, RFK, RNF139, RNPS1, RPL12, RPL13A, RPL14, RPL19, RPL23A, RPL24, RPL26, RPL27A, RPL30, RPL32, RPL35,
RPL36A, RPL37A, RPL41, RPL7A, RPL8, RPL9, RPLP0, RPLP0P6, RPS11, RPS13, RPS15, RPS16, RPS18, RPS2, RPS23, RPS26, RPS27, RPS29, RPS3, RPS4X, RPS5, RPS7, RPSA, RRM2, RTRAF,
RUMY4, RUVBL1, SAC3D1, SBDS, SDC1, SEC11A, SEC13, SKA2, SLC1A5, SLC25A3, SLC25A5, SLC25A6, SLC35B1, SLC39A6, SLC52A2, SLIRP, SLX1B, SNRPB, SNRPC, SNRPD1, SNRPD2, SNRPD3, SQLE, SRM, SSR2,
STARD7, STIP1, STRAP, STUB1, SULF2, SYAP1, SYNGR2, TKT, TMA7, TMBIM6, TMED2, TMEM147, TMEM183BP, TMEM64, TOB1, TOMM5, TOMM6, TPD52L1, TRIM37, TRMT112, TUBA1B, TUBA1C, TUBB, TUBG1, TUFM,
UBB, UBE2C, UBE2S, UBE2T, UGDH, UQCRFS1, XPOT, XRCC5, YTHDF1, ZNF367

Down-regulated or lower (290):
ADIPOR1, ADM, AGR2, AK4, ALDOA, ALDOC, AMIGO2, ANGPTL4, ANKRD37, ANXA2, ARL6IP5, ARLN, ARRDC4, ATP1B1, BCKDK, BHLHE40, BIK, BNIP3, BNIP3L, BSG, BSPRY, BTG1, C17orf58, CA9, CAV1,
CCDC47, CCN5, CCNG2, CDIPT, CDKN1B, CELSR2, CHSY1, CITED2, CKB, CLDN3, CLIC3, CLNS1A, CNOT8, COX16, COX20, COX5A, CTSD, CXXC5, CYB5A, DARS1, DCAF6, DDIT4, DDR1, DDT, DDX41,
DEK, DHX40, DNAJB6, DPCD, DPYSL2, DSP, DYNLL1, DYNLT3, EEF1A2, EEF2, EEIG2, EFNA3, EGLN3, EIF4H, ENO1, ENO2, ERO1A, ERRFI1, F11R, FAHD1, FAM110C, FAM162A, FBL, FOS, FXYD3,
GAPDH, GBE1, GDI2, GLRX, GNB1, GPI, GPRC5A, GYS1, H19, H2AC19, HACL2, HCFC1R1, HIF1A, HILPDA, HK1, HK2, HLA-A, HLA-B, HLA-C, HLA-DRB5, HNRNPA3, HNRNPUL1, HPRT1, HSPB1, IARS2,
IBTK, ID2, IER3, IGFBP3, IGFBP4, IGFBP5, INSIG2, INTS13, ISG15, ITPRID2, JPT1, KCTD11, KDM5B, KRT15, KRT17, KRT19, KRT6A, KRT8, KRT81, LAPTM4A, LDHA, LGALS1, LOC100288985, LOC93622, LOXL1,
LOXL1-AS1, LPCAT1, LSR, LXN, MALAT1, MALL, MAP2K1, MARCKSL1, MEA1, MIF, MKNK2, MRPL51, MSANTD3, MT-ATP6, MT-CO1, MT-CO2, MT-ND2, MT-ND4, MT1X, MUC1, MXD1, MXI1, MYL6, NDRG1, NDUFC1,
NFE2L1, NFIL3, NOL3, NR2F2, NRAS, OST4, P4HA1, P4HA2, P4HB, PAICS, PAM, PCAT6, PDCD10, PDIA3, PDIA6, PDK1, PDLIM1, PDXK, PFDN4, PFKFB3, PFKP, PGAM1, PGK1, PKM, PLIN2,
PLOD2, PNMA1, PNRC1, PODXL, POFUT4, POLE3, POLR2H, POR, PPDPF, PPIB, PPIL3, PRDX2, PRDX4, PRDX5, PRPF8, PRSS8, PSME1, PTMA, PTMAP5, PTTG1IP, PXDN, PYGL, QSOX1, RAB13, RAB6A,
RASD1, RBCK1, RBPJ, RNF149, RNF181, RNF183, RPL34, RPL36, RPL4, RPS8, RRAGA, RRM1, RTL8C, RTN3, RYBP, S100A10, S100A16, S100A4, S100A6, S100P, SCD, SEC31A, SEC61G, SEMA4B, SERINC1,
SET, SETD7, SETP4, SFXN3, SH3BGRL, SH3GL1, SLC25A1, SLC38A2, SLC3A2, SLC7A5, SMS, SNHG19, SOX9, SPPL2A, SPRR1A, SPRR1B, SRP9, SRSF9, SSR1, STAU1, STC2, SYTL2, TCEAL4, TES, TFF1,
TFF3, TMEM123, TMEM14A, TMEM14B, TMEM263, TMEM45A, TMSB10, TMSB4X, TMX1, TOMM20, TPBG, TPD52, TPI1, TUBA1A, TUBB3, TUBB6, TUG1, TXNDC12, TXNIP, UBA1, UBA2, UBC, UBE2E1, UBE2Q2, UBE4A,
ULK1, UQCRB, VDAC1, VEGFA, VKORC1, WDR45B, WDR54, WSB1, YWHAG, YWHAZ, ZDHHC20, ZFP36L2, ZNF185, ZNF395, ZNF511
